CPC007 A549 24H-BRD-K13665914-10.0
Homo sapiens, Enrichr library LINCS L1000 Chem Pert

Set type: genes differentially expressed after treatment with a drug or compound
Resource: https://clue.io/

Up-regulated or higher (124):
- ABCA5 (ATP binding cassette subfamily A member 5)
- ABCA6 (ATP binding cassette subfamily A member 6)
- ABCC6 (ATP binding cassette subfamily C member 6)
- ADAM10 (ADAM metallopeptidase domain 10)
- ADCY1 (adenylate cyclase 1)
- ADCY2 (adenylate cyclase 2)
- ADH5 (alcohol dehydrogenase 5 (class III), chi polypeptide)
- AFF1 (ALF transcription elongation factor 1)
- AKR1B1 (aldo-keto reductase family 1 member B)
- AKT3 (AKT serine/threonine kinase 3)
- ALMS1 (ALMS1 centrosome and basal body associated protein)
- ANP32A (acidic nuclear phosphoprotein 32 family member A)
- AP1M2 (adaptor related protein complex 1 subunit mu 2)
- APBB2 (amyloid beta precursor protein binding family B member 2)
- APOA1 (apolipoprotein A1)
- ATF4 (activating transcription factor 4)
- ATP2B1 (ATPase plasma membrane Ca2+ transporting 1)
- ATP6V1D (ATPase H+ transporting V1 subunit D)
- AURKA (aurora kinase A)
- BAIAP2 (BAR/IMD domain containing adaptor protein 2)
- BCR (BCR activator of RhoGEF and GTPase)
- BHMT2 (betaine--homocysteine S-methyltransferase 2)
- BIRC3 (baculoviral IAP repeat containing 3)
- BTF3P11 (basic transcription factor 3 pseudogene 11)
- C10orf95 (chromosome 10 open reading frame 95)
- C2CD5 (C2 calcium dependent domain containing 5)
- CA14 (carbonic anhydrase 14)
- CBLL1 (Cbl proto-oncogene like 1)
- CCL25 (C-C motif chemokine ligand 25)
- CCT8 (chaperonin containing TCP1 subunit 8)
- CD33 (CD33 molecule)
- CD40 (CD40 molecule)
- CDH3 (cadherin 3)
- CDHR1 (cadherin related family member 1)
- CEP43 (centrosomal protein 43)
- CEP76 (centrosomal protein 76)
- COL8A2 (collagen type VIII alpha 2 chain)
- CPD (carboxypeptidase D)
- CRY2 (cryptochrome circadian regulator 2)
- CXCR5 (C-X-C motif chemokine receptor 5)
- CYP2J2 (cytochrome P450 family 2 subfamily J member 2)
- CYP2W1 (cytochrome P450 family 2 subfamily W member 1)
- CYP3A43 (cytochrome P450 family 3 subfamily A member 43)
- DAPK1 (death associated protein kinase 1)
- DCAF10 (DDB1 and CUL4 associated factor 10)
- DDX31 (DEAD-box helicase 31)
- DICER1 (dicer 1, ribonuclease III)
- DIPK2B (divergent protein kinase domain 2B)
- DNMT3L (DNA methyltransferase 3 like)
- DOCK6 (dedicator of cytokinesis 6)
- DRD2 (dopamine receptor D2)
- DYNC2LI1 (dynein cytoplasmic 2 light intermediate chain 1)
- EPOR (erythropoietin receptor)
- FAM149B1 (family with sequence similarity 149 member B1)
- FBXO9 (F-box protein 9)
- FOXRED2 (FAD dependent oxidoreductase domain containing 2)
- GAPVD1 (GTPase activating protein and VPS9 domains 1)
- GDI2 (GDP dissociation inhibitor 2)
- GINS3 (GINS complex subunit 3)
- GLP2R (glucagon like peptide 2 receptor)
- GPD2 (glycerol-3-phosphate dehydrogenase 2)
- GPR22 (G protein-coupled receptor 22)
- GRID2 (glutamate ionotropic receptor delta type subunit 2)
- GRM5 (glutamate metabotropic receptor 5)
- GZMK (granzyme K)
- H1-10 (H1.10 linker histone)
- HEMK1 (HemK methyltransferase 1, mitochondrial release factors N(5)-glutamine)
- ID4 (inhibitor of DNA binding 4)
- IREB2 (iron responsive element binding protein 2)
- IRF1 (interferon regulatory factor 1)
- ITGA8 (integrin subunit alpha 8)
- JMJD7 (jumonji domain containing 7)
- JPT2 (Jupiter microtubule associated homolog 2)
- KIF18B (kinesin family member 18B)
- LMO4 (LIM domain only 4)
- LMX1B (LIM homeobox transcription factor 1 beta)
- MACIR (macrophage immunometabolism regulator)
- MAIP1 (matrix AAA peptidase interacting protein 1)
- ME2 (malic enzyme 2)
- MFNG (MFNG O-fucosylpeptide 3-beta-N-acetylglucosaminyltransferase)
- MVB12B (multivesicular body subunit 12B)
- NEU2 (neuraminidase 2)
- NOS2 (nitric oxide synthase 2)
- NOSIP (nitric oxide synthase interacting protein)
- NOTCH2 (notch receptor 2)
- NPC1 (NPC intracellular cholesterol transporter 1)
- NPEPL1 (aminopeptidase like 1)
- NPHS1 (NPHS1 adhesion molecule, nephrin)
- NPHS2 (NPHS2 stomatin family member, podocin)
- NR3C1 (nuclear receptor subfamily 3 group C member 1)
- NR3C2 (nuclear receptor subfamily 3 group C member 2)
- OGFRL1 (opioid growth factor receptor like 1)
- PACSIN3 (protein kinase C and casein kinase substrate in neurons 3)
- PCLAF (PCNA clamp associated factor)
- PDE4DIP (phosphodiesterase 4D interacting protein)
- PKLR (pyruvate kinase L/R)
- PLEKHH3 (pleckstrin homology, MyTH4 and FERM domain containing H3)
- PPFIBP2 (PPFIB scaffold protein 2)
- REEP4 (receptor accessory protein 4)
- RGS9 (regulator of G protein signaling 9)
- RPA1 (replication protein A1)
- RREB1 (ras responsive element binding protein 1)
- RRP8 (ribosomal RNA processing 8)
- SH3BP5 (SH3 domain binding protein 5)
- SLC27A3 (solute carrier family 27 member 3)
- SLC5A6 (solute carrier family 5 member 6)
- SNCA (synuclein alpha)
- TACC2 (transforming acidic coiled-coil containing protein 2)
- TAF6 (TATA-box binding protein associated factor 6)
- TALDO1 (transaldolase 1)
- TANC2 (tetratricopeptide repeat, ankyrin repeat and coiled-coil containing 2)
- THAP11 (THAP domain containing 11)
- TRIM13 (tripartite motif containing 13)
- UBQLN2 (ubiquilin 2)
- UFM1 (ubiquitin fold modifier 1)
- WIPI1 (WD repeat domain, phosphoinositide interacting 1)
- WSB2 (WD repeat and SOCS box containing 2)
- ZNF783 (zinc finger protein 783)
- ZNF79 (zinc finger protein 79)
- ZNHIT6 (zinc finger HIT-type containing 6)
- ZPBP (zona pellucida binding protein)
- ZRSR2 (zinc finger CCCH-type, RNA binding motif and serine/arginine rich 2)
- ZSCAN12 (zinc finger and SCAN domain containing 12)
- ZWINT (ZW10 interacting kinetochore protein)

Down-regulated or lower (37):
AMT, AMZ2, ANGPT2, AP3S2, ATF7IP, ATN1, BBX, CACNB1, CALCRL, CALU, CBLB, CCND3, CD4, CD93, CDK16, CHD1L, DICER1, EHD1, ERAL1, ERG, FMO2, GFI1B, GINS2, GNA14, GRM1,
GYG2, HNF4A, IFNA2, MMP1, NUDT7, OGDH, OXCT1, PMEPA1, RETREG2, SPR, TIMELESS, TMEM109
